LJP006 MCF10A 24H-A443654-0.37
Homo sapiens, Enrichr library LINCS L1000 Chem Pert

Set type: genes differentially expressed after treatment with a drug or compound
Resource: https://clue.io/

Up-regulated or higher (107):
PAN2, ENGASE, IRS2, PROM1, PGGHG, EIF5A, NMU, ANGPTL2, OPTN, ITGA7, SCAND1, SELENOP, PILRB, LBH, TMEM50A, ASNS, MAP3K7CL, EFS, OBSL1, SLC35F2, CSTA, ITFG1, KLF9, VNN1, RALGDS,
NFE2L1, PEG10, MT1G, PTN, MEOX2, XIST, PRG2, MMP7, MT1M, GJA1, FCGRT, TSC22D3, RGS5, CXCL9, PPP1R15A, CDKN1A, APOE, TNFAIP2, H2BC12, SOX4, YPEL5, SPATA20, MAFF, P4HTM, ZNF266,
HOOK2, HECA, HTATIP2, SRRM2, TLE4, SYBU, RIOK3, ZFP36L2, MT1X, FOXO4, FABP4, DYNLT3, GSTA1, CDIPT, MT1E, SLC7A7, NEDD4L, EXOSC4, TOP1, PGLS, MSLN, RNF10, EIF1B, GABRP, RBP1,
ST6GAL1, TATDN2, NUPR1, UBXN4, ADAM28, RALBP1, SLC52A2, CDK5RAP3, TRAK1, RABAC1, CPSF1, NEFL, ACSF2, H1-10, DNAJB2, BNIP3L, PCBP2, TRIM22, TSPO, BCL6, FADS3, RGCC, CSNK1D, WDR7, TCF4,
KRT14, H2AC6, TM4SF1, RTL8C, CRYAB, PIP, MT1F

Down-regulated or lower (107):
ENO1, HOXA5, ENPP2, SOX9, CXCL14, SERPINE1, SKIC8, BAG2, CDC45, FAM162A, RGS2, KIF14, MAP7, PTGDS, FGF13, CTSC, TOX3, JADE2, VSNL1, KLF4, CDC6, THBS1, THAP11, BLMH, SLC39A8,
ERAP2, DLK1, SPP1, WNT5A, TPMT, CENPU, FGFR3, PUM3, COTL1, LIMCH1, PCCB, ODC1, CEACAM6, ALDH1A3, RBM3, CD3D, TAGLN2, ETS2, PPFIBP1, MYBL2, MMP12, ABCC4, AUTS2, EIF5A, CCNA2,
CACYBP, ITGA4, H2BC8, PPP1R3C, S100A10, PSIP1, POLE2, IGFBP5, PGAM1, NFE2L3, CLU, RRM2, PHKB, PBX3, CALR, MAPKAPK3, EIF4B, EGR3, CIRBP, GINS2, PGK1, ITGB5, GSTT1, NUCKS1, NAV3,
KLK6, PHLDA1, SMYD3, MCL1, S100A2, SNAP25, LBR, MAN1A1, ASF1A, INHBA, CCN1, RAB23, UQCRC2, ATP1B1, SLC19A2, KAZN, DHCR24, MAP4K4, GALE, RGS1, MTSS1, FOXF1, ENOSF1, HPRT1, CD44,
COL1A2, UAP1, HMGB2, GNG11, LGR5, GLIPR1, NRIP1
